# BRD-K61033289_15-Deoxy-?12,14-prostaglandin J2_HT29_6.0_h_10.0_um

Organism: Homo sapiens
Source: Harmonizome dataset LINCS L1000 CMAP Signatures of Differentially Expressed Genes for Small Molecules
Set type: small molecule perturbation
Association: gene-small molecule associations by differential expression of gene following small molecule perturbation
Measurement: gene expression by L1000 assay

Increased expression (56):
- ME1 (malic enzyme 1)
- NQO1 (NAD(P)H quinone dehydrogenase 1)
- MT1F (metallothionein 1F)
- PLBD1 (phospholipase B domain containing 1)
- SLC7A11 (solute carrier family 7 member 11)
- CD163 (CD163 molecule)
- AKR1C1 (aldo-keto reductase family 1 member C1)
- HBB (hemoglobin subunit beta)
- MT1X (metallothionein 1X)
- KRT13 (keratin 13)
- IL1R2 (interleukin 1 receptor type 2)
- FTH1 (ferritin heavy chain 1)
- STK10 (serine/threonine kinase 10)
- IGHD (immunoglobulin heavy constant delta)
- BLVRB (biliverdin reductase B)
- CLU (clusterin)
- CLGN (calmegin)
- PCOLCE2 (procollagen C-endopeptidase enhancer 2)
- FOSL1 (FOS like 1, AP-1 transcription factor subunit)
- SLC2A1 (solute carrier family 2 member 1)
- TNFRSF21 (TNF receptor superfamily member 21)
- ADM (adrenomedullin)
- KLF4 (KLF transcription factor 4)
- COL4A5 (collagen type IV alpha 5 chain)
- TRIM16 (tripartite motif containing 16)
- C1QA (complement C1q A chain)
- PGD (phosphogluconate dehydrogenase)
- ELOVL6 (ELOVL fatty acid elongase 6)
- ABHD4 (abhydrolase domain containing 4, N-acyl phospholipase B)
- S100A2 (S100 calcium binding protein A2)
- ADORA2B (adenosine A2b receptor)
- DNAJB1 (DnaJ heat shock protein family (Hsp40) member B1)
- GCLC (glutamate-cysteine ligase catalytic subunit)
- OXSR1 (oxidative stress responsive kinase 1)
- 1060P11.3
- TXNRD1 (thioredoxin reductase 1)
- IGKV1-5 (immunoglobulin kappa variable 1-5)
- PHLDA1 (pleckstrin homology like domain family A member 1)
- CEBPA (CCAAT enhancer binding protein alpha)
- SFN (stratifin)
- JUN (Jun proto-oncogene, AP-1 transcription factor subunit)
- PLIN2 (perilipin 2)
- HK2 (hexokinase 2)
- BAG3 (BAG cochaperone 3)
- JAG1 (jagged canonical Notch ligand 1)
- CYP1A1 (cytochrome P450 family 1 subfamily A member 1)
- EPHX1 (epoxide hydrolase 1)
- GCLM (glutamate-cysteine ligase modifier subunit)
- KRT6A (keratin 6A)
- RRP12 (ribosomal RNA processing 12 homolog)
- GLUL (glutamate-ammonia ligase)
- HMOX1 (heme oxygenase 1)
- SPRR3 (small proline rich protein 3)
- TXN (thioredoxin)
- CSTA (cystatin A)
- HSPA6 (heat shock protein family A (Hsp70) member 6)

Decreased expression (22):
ARID5B B3GNT1 BICC1 CITED2 DEPTOR ENPP2 FARP1 H4C3 HGF HOXA5 MYB NFIB NREP PAPSS2 PDGFC PEG10 RGS2 SOX4 TFPI THBS2 TSPAN8 VCAN
